ZNF540
Homo sapiens, CM4AI KOLF21J CRISPRi Gene Perturbation Atlas, Harmonizome

Up-regulated genes (206):
PRB4, ADPGK, ARMCX5-GPRASP2, CIMIP6, TUBB1, HTR6, SLFN11, CPSF4L, RNASE1, LMX1B, EBAG9, AP2M1, KLF14, C11orf16, PPBP, APOL6, GNMT, ANKK1, YY2, ERVV-2, NCKAP5, RUBCN, PSG4, POTEF, CNTNAP4,
GJC3, PTH, FARS2, CDK6, PNLIPRP2, ADARB1, HMGB2, FBXO47, FOXD1, CPM, CCDC17, CRAMP1, MMP20, WFDC11, CLDN9, MYOM3, FETUB, PLA2G4D, KCTD8, PTPRQ, LRTM3, LYZL1, SFTA2, PRR4, GARIN6,
RRP7A, TGDS, RSPO1, TSGA13, FIRRM, TEX53, ATP7B, CAPZA2, OLAH, C1QL2, COL19A1, ABCG4, MITD1, MTMR12, ZIC4, AXDND1, ZNF618, P3H4, ZNF721, LCN12, TAS1R1, EDAR, CCER2, TEX38, NIM1K,
RPGRIP1L, CPA3, GOLGA8T, PPDPFL, SPTLC1, HADH, ULK2, CFAP184, ENTHD1, GFY, WFDC1, TNMD, SLC6A18, LRRC63, MYL10, NXPH4, EEF1E1, TYW1, SYCP3, AQP4, B3GNT9, CTBS, ATP5MF, C1orf162, WDR64,
LYZL6, CLEC12A, CCDC88B, CYP4F12, CADPS, AMER3, GNRHR, CAMK2D, GPBAR1, USH1G, IRX5, HECTD3, PIRT, NXPE1, PCDHGB5, DNAAF19, GSTT2B, RS1, GATA2, GJB1, LOC124906010, PDLIM7, AGXT2, CCBE1, CXorf58,
DND1, CRYAB, MRPL55, GML, SLC30A4, C6, TARM1, XPO7, CYP4B1, HOOK1, H4C14, CRLS1, SLC51B, H3C14, SPINK14, SNAP91, CD6, DNTT, TMEM132B, TMEM190, GPR22, SPDYC, CYB5B, ISM2, OR2L5,
SMIM13, TRADD, C8orf74, SPAG4, ST18, SPMIP10, SIDT1, SH3GL2, MAGEA12, BSND, ZNF341, WDHD1, LRRC43, SHC1, MORC2, CLDN34, NEURL1, C16orf54, CD8A, FATE1, TLR5, LRRIQ3, LY6G6C, QRFP, SMIM23,
CAPS, CCDC38, C1orf232, GAB4, OR2A1, THSD1, AKAP13, LY6H, GOLGA8R, UQCC6, PLSCR3, EFCAB8, LILRB2, CDH17, PRKCD, EPN1, LRRK2, GMEB2, CYP24A1, RAB3D, NR1I3, GOLGA8K, GUCY1A1, ILDR1, C3orf38,
GOLGA8O, SAMD15, BATF, RTL9, ANKRD2, OR14A2
